Organism: Homo sapiens
Source: Harmonizome dataset Tahoe Therapeutics Tahoe 100M Perturbation Atlas
Set type: drug perturbation
Association: gene-drug perturbation associations by differential expression of gene following drug perturbation
Measurement: gene expression by RNA-seq

Increased expression (100):
- GAPDH (glyceraldehyde-3-phosphate dehydrogenase)
- GBE1 (1,4-alpha-glucan branching enzyme 1)
- ASPH (aspartate beta-hydroxylase)
- SLC2A3 (solute carrier family 2 member 3)
- HSP90AA1 (heat shock protein 90 alpha family class A member 1)
- PDLIM5 (PDZ and LIM domain 5)
- USP34 (ubiquitin specific peptidase 34)
- ERRFI1 (ERBB receptor feedback inhibitor 1)
- PRELID2 (PRELI domain containing 2)
- MCL1 (MCL1 apoptosis regulator, BCL2 family member)
- ESYT2 (extended synaptotagmin 2)
- FTH1 (ferritin heavy chain 1)
- NPM1 (nucleophosmin 1)
- NBEAL1 (neurobeachin like 1)
- KYNU (kynureninase)
- UBC (ubiquitin C)
- TNFAIP3 (TNF alpha induced protein 3)
- TPT1 (tumor protein, translationally-controlled 1)
- PKM (pyruvate kinase M1/2)
- PHLDA1 (pleckstrin homology like domain family A member 1)
- ENO1 (enolase 1)
- LSAMP (limbic system associated membrane protein)
- RPS23 (ribosomal protein S23)
- SQSTM1 (sequestosome 1)
- EEF1A1 (eukaryotic translation elongation factor 1 alpha 1)
- VIM (vimentin)
- CTNNA1 (catenin alpha 1)
- SLF1 (SMC5/6 complex localization factor 1)
- AKAP13 (A-kinase anchoring protein 13)
- PTEN (phosphatase and tensin homolog)
- SH3KBP1 (SH3 domain containing kinase binding protein 1)
- HERC4 (HECT and RLD domain containing E3 ubiquitin protein ligase 4)
- RPLP0 (ribosomal protein lateral stalk subunit P0)
- TPM3 (tropomyosin 3)
- PJA2 (praja ring finger ubiquitin ligase 2)
- DYNC1H1 (dynein cytoplasmic 1 heavy chain 1)
- GRAMD1B (GRAM domain containing 1B)
- AVL9 (AVL9 cell migration associated)
- KTN1 (kinectin 1)
- VMP1 (vacuole membrane protein 1)
- IMMP2L (inner mitochondrial membrane peptidase subunit 2)
- RABGEF1 (RAB guanine nucleotide exchange factor 1)
- RAB3B (RAB3B, member RAS oncogene family)
- FLNB (filamin B)
- FNIP1 (folliculin interacting protein 1)
- IQGAP1 (IQ motif containing GTPase activating protein 1)
- SCD (stearoyl-CoA desaturase)
- STC1 (stanniocalcin 1)
- ZSWIM6 (zinc finger SWIM-type containing 6)
- HIVEP2 (HIVEP zinc finger 2)
- PYGL (glycogen phosphorylase L)
- SDK1 (sidekick cell adhesion molecule 1)
- HSP90AB1 (heat shock protein 90 alpha family class B member 1)
- PABPC1 (poly(A) binding protein cytoplasmic 1)
- ZNF638 (zinc finger protein 638)
- NT5C2 (5'-nucleotidase, cytosolic II)
- PITPNC1 (phosphatidylinositol transfer protein cytoplasmic 1)
- ARIH1 (ariadne RBR E3 ubiquitin protein ligase 1)
- MCTP1 (multiple C2 and transmembrane domain containing 1)
- ASCC3 (activating signal cointegrator 1 complex subunit 3)
- NDRG1 (N-myc downstream regulated 1)
- TAF15 (TATA-box binding protein associated factor 15)
- FMNL2 (formin like 2)
- CRIM1 (cysteine rich transmembrane BMP regulator 1)
- NCAM1 (neural cell adhesion molecule 1)
- DSCAM (DS cell adhesion molecule)
- PPFIBP1 (PPFIB scaffold protein 1)
- ACTG1 (actin gamma 1)
- DNER (delta/notch like EGF repeat containing)
- NFAT5 (nuclear factor of activated T cells 5)
- PTGES3 (prostaglandin E synthase 3)
- SET (SET nuclear proto-oncogene)
- PTPN14 (protein tyrosine phosphatase non-receptor type 14)
- RO60 (Ro60, Y RNA binding protein)
- ATP1B3 (ATPase Na+/K+ transporting subunit beta 3)
- GPC6 (glypican 6)
- ITGA2 (integrin subunit alpha 2)
- CXCL8 (C-X-C motif chemokine ligand 8)
- MYOF (myoferlin)
- MFF (mitochondrial fission factor)
- MSN (moesin)
- KIF5B (kinesin family member 5B)
- GPRC5A (G protein-coupled receptor class C group 5 member A)
- EXT1 (exostosin glycosyltransferase 1)
- DOCK4 (dedicator of cytokinesis 4)
- DPP10 (dipeptidyl peptidase like 10)
- CHD1 (chromodomain helicase DNA binding protein 1)
- ARHGAP29 (Rho GTPase activating protein 29)
- HNRNPA1 (heterogeneous nuclear ribonucleoprotein A1)
- LRRFIP1 (LRR binding FLII interacting protein 1)
- BNIP3L (BCL2 interacting protein 3 like)
- SRGAP1 (SLIT-ROBO Rho GTPase activating protein 1)
- NBAS (NBAS subunit of NRZ tethering complex)
- SCFD1 (sec1 family domain containing 1)
- PCBP2 (poly(rC) binding protein 2)
- KRT19 (keratin 19)
- PICALM (phosphatidylinositol binding clathrin assembly protein)
- IPO7 (importin 7)
- WWTR1 (WW domain containing transcription regulator 1)
- CLTC (clathrin heavy chain)

Decreased expression (100):
- FN1 (fibronectin 1)
- HSPA5 (heat shock protein family A (Hsp70) member 5)
- CDH11 (cadherin 11)
- TMSB10 (thymosin beta 10)
- ZC3HAV1 (zinc finger CCCH-type containing, antiviral 1)
- PDE3A (phosphodiesterase 3A)
- SPOCK1 (SPARC (osteonectin), cwcv and kazal like domains proteoglycan 1)
- PLCB1 (phospholipase C beta 1)
- CYP1B1 (cytochrome P450 family 1 subfamily B member 1)
- PDE10A (phosphodiesterase 10A)
- SMYD3 (SET and MYND domain containing 3)
- NAMPT (nicotinamide phosphoribosyltransferase)
- PBX1 (PBX homeobox 1)
- PDE4D (phosphodiesterase 4D)
- SLC7A11 (solute carrier family 7 member 11)
- IGFBP3 (insulin like growth factor binding protein 3)
- BASP1 (brain abundant membrane attached signal protein 1)
- CSGALNACT1 (chondroitin sulfate N-acetylgalactosaminyltransferase 1)
- MAML3 (mastermind like transcriptional coactivator 3)
- ADAMTS6 (ADAM metallopeptidase with thrombospondin type 1 motif 6)
- FTL (ferritin light chain)
- NCKAP5 (NCK associated protein 5)
- RBMS3 (RNA binding motif single stranded interacting protein 3)
- COL5A2 (collagen type V alpha 2 chain)
- PCBP3 (poly(rC) binding protein 3)
- GDA (guanine deaminase)
- SEMA3A (semaphorin 3A)
- RPL35A (ribosomal protein L35a)
- NALF1 (NALCN channel auxiliary factor 1)
- ADGRD1 (adhesion G protein-coupled receptor D1)
- DST (dystonin)
- YBX3 (Y-box binding protein 3)
- KIAA0825 (KIAA0825)
- ISG15 (ISG15 ubiquitin like modifier)
- PDE7B (phosphodiesterase 7B)
- SCN3A (sodium voltage-gated channel alpha subunit 3)
- RTN1 (reticulon 1)
- PSD3 (pleckstrin and Sec7 domain containing 3)
- S100A6 (S100 calcium binding protein A6)
- NR4A1 (nuclear receptor subfamily 4 group A member 1)
- NCOA7 (nuclear receptor coactivator 7)
- PTMA (prothymosin alpha)
- HSP90B1 (heat shock protein 90 beta family member 1)
- TBXT (T-box transcription factor T)
- COL8A1 (collagen type VIII alpha 1 chain)
- TBC1D19 (TBC1 domain family member 19)
- PALLD (palladin, cytoskeletal associated protein)
- SERPINB2 (serpin family B member 2)
- MAP4K4 (mitogen-activated protein kinase kinase kinase kinase 4)
- ADGRB3 (adhesion G protein-coupled receptor B3)
- TFPI2 (tissue factor pathway inhibitor 2)
- IGF1R (insulin like growth factor 1 receptor)
- CTNND2 (catenin delta 2)
- ANK3 (ankyrin 3)
- ABCC2 (ATP binding cassette subfamily C member 2)
- RPS3 (ribosomal protein S3)
- BCAS3 (BCAS3 microtubule associated cell migration factor)
- RPL36 (ribosomal protein L36)
- RPLP1 (ribosomal protein lateral stalk subunit P1)
- TRIO (trio Rho guanine nucleotide exchange factor)
- RPH3AL (rabphilin 3A like (without C2 domains))
- RASSF8 (Ras association domain family member 8)
- STEAP1B (STEAP family member 1B)
- RPL37A (ribosomal protein L37a)
- ZEB2 (zinc finger E-box binding homeobox 2)
- RPL13A (ribosomal protein L13a)
- OASL (2'-5'-oligoadenylate synthetase like)
- RPL19 (ribosomal protein L19)
- AFG2A (AAA ATPase AFG2A)
- MGAT5 (alpha-1,6-mannosylglycoprotein 6-beta-N-acetylglucosaminyltransferase)
- CTSC (cathepsin C)
- SERPINE2 (serpin family E member 2)
- EGR1 (early growth response 1)
- DLGAP1 (DLG associated protein 1)
- TGFBI (transforming growth factor beta induced)
- B2M (beta-2-microglobulin)
- RPL12 (ribosomal protein L12)
- PDE1C (phosphodiesterase 1C)
- TAF1D (TATA-box binding protein associated factor, RNA polymerase I subunit D)
- AOPEP (aminopeptidase O (putative))
- LAMA1 (laminin subunit alpha 1)
- TM4SF1 (transmembrane 4 L six family member 1)
- GRB10 (growth factor receptor bound protein 10)
- TNFRSF10B (TNF receptor superfamily member 10b)
- TMX4 (thioredoxin related transmembrane protein 4)
- RBM39 (RNA binding motif protein 39)
- FRMD4B (FERM domain containing 4B)
- PDE1A (phosphodiesterase 1A)
- RPS19 (ribosomal protein S19)
- NHS (NHS actin remodeling regulator)
- ANTXR1 (ANTXR cell adhesion molecule 1)
- PLEKHA5 (pleckstrin homology domain containing A5)
- ZNF804A (zinc finger protein 804A)
- AKR1C1 (aldo-keto reductase family 1 member C1)
- NCAM2 (neural cell adhesion molecule 2)
- PTGR1 (prostaglandin reductase 1)
- STXBP5 (syntaxin binding protein 5)
- TXNRD1 (thioredoxin reductase 1)
- HLA-B (major histocompatibility complex, class I, B)
- OSMR (oncostatin M receptor)

Gene set: Vandetanib_NCI-H460
Vandetanib perturbation in NCI-H460 cell line (Tahoe Therapeutics)
